dexibuprofen-6712
Homo sapiens, Harmonizome dataset CMAP Signatures of Differentially Expressed Genes for Small Molecules

Set type: small molecule perturbation
Association: gene-small molecule associations by differential expression of gene following small molecule perturbation
Measurement: gene expression by microarray

Increased expression (95):
- SOX5 (SRY-box transcription factor 5)
- RPLP2 (ribosomal protein lateral stalk subunit P2)
- ADGB (androglobin)
- LILRA4 (leukocyte immunoglobulin like receptor A4)
- GSN-AS1 (GSN antisense RNA 1)
- EEF1D (eukaryotic translation elongation factor 1 delta)
- THBD (thrombomodulin)
- FAM149A (family with sequence similarity 149 member A)
- DUOX2 (dual oxidase 2)
- PLA2G2A (phospholipase A2 group IIA)
- PLA2G3 (phospholipase A2 group III)
- POM121L9P (POM121 transmembrane nucleoporin like 9, pseudogene)
- GLP1R (glucagon like peptide 1 receptor)
- GJA3 (gap junction protein alpha 3)
- NPY6RP (neuropeptide Y receptor Y6, pseudogene)
- GH1 (growth hormone 1)
- PRKG1 (protein kinase cGMP-dependent 1)
- RIC3 (RIC3 acetylcholine receptor chaperone)
- OAZ3 (ornithine decarboxylase antizyme 3)
- ST3GAL6 (ST3 beta-galactoside alpha-2,3-sialyltransferase 6)
- APOB (apolipoprotein B)
- NHERF2 (NHERF family PDZ scaffold protein 2)
- RASGRF1 (Ras protein specific guanine nucleotide releasing factor 1)
- SYCE1L (synaptonemal complex central element protein 1 like)
- PP14571
- BET1L (Bet1 golgi vesicular membrane trafficking protein like)
- ZNF423 (zinc finger protein 423)
- MS4A4A (membrane spanning 4-domains A4A)
- TRIM49 (tripartite motif containing 49)
- JPH3 (junctophilin 3)
- MNMIP1 (manchette microtubule inner protein 1)
- RRAGD (Ras related GTP binding D)
- CARTPT (CART prepropeptide)
- FUBP1 (far upstream element binding protein 1)
- NRG1 (neuregulin 1)
- SOX21 (SRY-box transcription factor 21)
- SLC17A4 (solute carrier family 17 member 4)
- RPL14 (ribosomal protein L14)
- MS4A6A (membrane spanning 4-domains A6A)
- SMARCA1 (SNF2 related chromatin remodeling ATPase 1)
- RABEP2 (rabaptin, RAB GTPase binding effector protein 2)
- PTCH1 (patched 1)
- UBE2I (ubiquitin conjugating enzyme E2 I)
- A1CF (APOBEC1 complementation factor)
- ZNF140 (zinc finger protein 140)
- GRM4 (glutamate metabotropic receptor 4)
- EPHA3 (EPH receptor A3)
- VPS16 (VPS16 core subunit of CORVET and HOPS complexes)
- GIMAP5 (GTPase, IMAP family member 5)
- SERPINB3 (serpin family B member 3)
- RAPGEFL1 (Rap guanine nucleotide exchange factor like 1)
- TRPC2 (transient receptor potential cation channel subfamily C member 2 (pseudogene))
- FRMD4B (FERM domain containing 4B)
- ATP2A3 (ATPase sarcoplasmic/endoplasmic reticulum Ca2+ transporting 3)
- EPB41L1 (erythrocyte membrane protein band 4.1 like 1)
- VPS13A (vacuolar protein sorting 13 homolog A)
- ATP9A (ATPase phospholipid transporting 9A)
- PPP4R4 (protein phosphatase 4 regulatory subunit 4)
- MC1R (melanocortin 1 receptor)
- RS1 (retinoschisin 1)
- VASH1 (vasohibin 1)
- TSPY1 (testis specific protein Y-linked 1)
- MYEF2 (myelin expression factor 2)
- RPS11 (ribosomal protein S11)
- TMPRSS4 (transmembrane serine protease 4)
- ACOT11 (acyl-CoA thioesterase 11)
- TCL6 (T cell leukemia/lymphoma 6)
- CTNS (cystinosin, lysosomal cystine transporter)
- INPP4A (inositol polyphosphate-4-phosphatase type I A)
- LMOD1 (leiomodin 1)
- PITX1 (paired like homeodomain 1)
- LCOR (ligand dependent nuclear receptor corepressor)
- PAX8 (paired box 8)
- PGLYRP4 (peptidoglycan recognition protein 4)
- KLHL23 (kelch like family member 23)
- CNOT9 (CCR4-NOT transcription complex subunit 9)
- TPM1 (tropomyosin 1)
- TYMP (thymidine phosphorylase)
- CNGB3 (cyclic nucleotide gated channel subunit beta 3)
- MLLT10 (MLLT10 histone lysine methyltransferase DOT1L cofactor)
- DNAI4 (dynein axonemal intermediate chain 4)
- IRS4 (insulin receptor substrate 4)
- KIF25 (kinesin family member 25)
- H2AX (H2A.X variant histone)
- HLA-DOA (major histocompatibility complex, class II, DO alpha)
- CISH (cytokine inducible SH2 containing protein)
- GRIK5 (glutamate ionotropic receptor kainate type subunit 5)
- PAX2 (paired box 2)
- ZBTB7A (zinc finger and BTB domain containing 7A)
- DAPK2 (death associated protein kinase 2)
- EFCAB11 (EF-hand calcium binding domain 11)
- MBD2 (methyl-CpG binding domain protein 2)
- LRRN3 (leucine rich repeat neuronal 3)
- LRRK1 (leucine rich repeat kinase 1)
- NPHS2 (NPHS2 stomatin family member, podocin)

Decreased expression (98):
PECR, GPR176, FBXL6, KRT8P12, HDAC5, FCGRT, POLR2F, PSMC3, H4C5, ZMAT5, EMP3, FAM168B, DDX31, LRFN3, PARD6A, CLDN4, TSPAN1, VPS33A, NOTCH1, NUPR1, TSR2, STAG3L4, ZNF711, PRPH, GJC1,
ATG16L1, CD70, TIMM50, TAF12, SENP2, AFAP1, IMP3, WDR18, ARHGDIB, DDA1, CORO1A, TRAPPC2L, GDAP1, APOBEC3C, KMT5A, B3GNT2, PCYT2, TXLNG, MXD3, CLUHP3, PIAS3, SPTBN2, RNF146, ZNF667, MBTPS2,
ARRB2, RPL11, CARHSP1, EXOSC5, ZNF324, PROSER1, SNAPC2, MAPK3, H3C1, SPAG7, ADAM15, GTF2I, HP1BP3, MOCS3, CWF19L1, INCENP, TH, KRT75, INF2, ZNF286A, STRN, ANKZF1, H2BC12L, ABCF3, PLEKHO1,
HIRIP3, MED18, ID1, WDR19, WDR76, MECR, GLT8D2, PSAT1, S100A4, EPN3, CBL, AXIN1, POLM, MOB3B, GPATCH2L, ANKFY1, GCNT2, SMG9, SLC35F6, NEDD8, ZNF10, SERPIND1, LMO7
